Gene set: CRCGN012_HEPG2_24H:D09
Species: Homo sapiens
Database: Harmonizome dataset Carcinogenome Chemical Perturbation Carcinogenicity Signatures
Description: hexachlorocyclopentadiene 10.05 um perturbation at 24 h in HEPG2 (Carcinogenome)
Set type: small molecule perturbation
Association: gene-small molecule perturbation associations by differential expression of gene following small molecule perturbation
Measurement: gene expression by L1000 assay

Increased expression (1000):
BACE2, EPHB2, HERPUD1, MLLT11, MAMLD1, DYRK3, ABHD4, GSTZ1, TESK1, INPP4B, EVL, SLC27A3, NUCB2, ADGRE5, UBE2L6, RELB, STIMATE, CIAO3, BTK, RPL39L, PTPN6, ETS1, PPARG, TIAM1, GJC2,
MOK, PPP1R13B, TXNRD1, UBQLN2, HSPB1, PNKP, EDN1, BAG3, SMIM40, KCNK1, IL13, CCL1, KLHL21, PRR15L, DNAJB2, TSPO2, IL22, OVOL3, GNB3, TIMP2, KIAA0513, SEMA7A, BEST2, HERC6, MEST,
GDAP2, HROB, NHLH1, APBA1, NPY4R2, PRH1-TAS2R14, IFNAR1, ST3GAL5, MTNR1B, AMHR2, DFFA, HOXA3, LAGE3, ALAS1, GFOD1, OR5I1, WNT7B, CAPN1, FCHO1, RARG, FOSL1, RAX, CDPF1, LGI2, HOXC5,
OXCT1, APOBEC3F, KDM5A, RCVRN, KRT83, NEUROD4, ADRB2, PDE7B, EFR3B, CNTN2, NFIL3, JMJD6, KCNA10, KIFBP, OR10H3, S100A5, PROP1, CEND1, HAPLN2, NR1H2, BACH2, SSTR4, LMX1B, NRL, ATP11B,
DRD5, EXTL1, CAB39L, ABL2, FSCN2, TUBA8, CABP5, SIRT3, RPS6KA6, TBCEL, CNTFR, NOL3, CSF1, PRLH, EPHA3, SPIN2A, GPATCH2L, GALNT8, CDX1, RAB3A, ULBP2, PIK3CA, PRRG3, PID1, HDGFL3,
SIGLEC9, CEBPD, AIPL1, PRKCE, SLC9A3, EMX1, EDN2, TENT4A, ADGRB1, GHSR, IL10, FGF16, SLC13A4, CHRM5, PPP2R5B, PNMA3, HEBP1, NEUROG1, UGT8, IL11, RSF1, AGPAT4, PLA2G4A, TRPV5, IKZF1,
KCND1, SLC6A7, CD72, PICK1, BAMBI, ZNF75D, CLDN14, CAMKV, PRDM5, OR3A3, SPINK4, RNASEL, GABPB1, GFRA4, OCM2, TRPM8, REM1, IL25, NXPH4, FBXL7, PCDHGA1, IQSEC3, OR1G1, GRB10, TMEM143,
FOXP3, TET3, ADRA2B, MAPKAPK5, CCDC9, MTM1, KCNQ4, RASAL1, TAS2R4, CCKAR, COLQ, TANC2, NMNAT2, DCAF4, GRK1, DOC2B, COL11A2, SOCS2, DRP2, TRAF3, PRRG2, ZNF235, BMP3, SH3TC2, PODNL1,
SPMAP2, TBXA2R, SLC4A5, THSD4, CXCR5, DNAAF3, MATN1, RNASE12, CLEC5A, CRHR2, KRTAP2-3, GJA3, KCNA1, NEU3, DGKA, SLC6A9, IFNW1, HEYL, INF2, GRAPL, CPLANE2, ACAN, SQSTM1, PMAIP1, DNASE1L1,
PLD2, TRPA1, POM121L2, SNW1, FFAR3, CDX2, IL18BP, GPR75, NEUROG3, B4GALNT1, EED, CD40LG, PRSS16, CIBAR1, YIF1B, ATP7A, FEV, CHRNB2, PITX3, TTC22, RFX3, MMP1, TM9SF2, CCL24, DUX4,
TREML2, BEST1, CAPN11, ARPIN-AP3S2, CRYGA, CCDC134, IKZF4, FUT1, DNAAF8, APOL5, DNAJC17, GPER1, SNAI1, DNAH2, SART1, GUCA1B, LUZP4, ELL, DOK3, H2BC21, TCP11L1, ADPRM, ZNF507, NAA11, VPS28,
MRLN, IL3, REL, DRC11, LNPEP, TAS2R1, SOX21, RFX1, CTSD, TRIM62, PDE6A, CYP11B2, NTSR2, SH2D2A, SLC16A7, OR1D2, NFATC1, SCN10A, P4HTM, HYI, CASR, TBX5, PLEC, GNAT2, PDCD1,
PRR3, ELF4, CYSLTR2, DLX6, C2CD2, TAF1, AQP6, CREB3L1, INSIG1, HTR1B, PLA2G7, HSF4, FGF6, PARP11, AANAT, MOGAT3, DNMT3A, CNGA1, ZFP36, CA5B, IL1B, GPR45, TNFRSF9, TNS4, TAS2R13,
OSBP2, GPR31, IL9, VENTX, UPK2, GNG13, OMP, FZD1, LINC02854, GAN, FOXH1, SLC28A3, IKBKE, ACVRL1, AMN, SOX2, MTMR10, TLR6, GRIK4, WDR25, MNAT1, HMX1, SHC3, NANOS1, DHRS12,
ALX4, MYO19, GHR, SACK1E, ZNF154, MUC3B, EPN2, SSTR2, HOXB1, TPSG1, NCR2, ZNF34, KLF13, DRD2, RSPH6A, GJB4, COLEC10, GALR2, S1PR2, ITGA10, P4HA2, QPCTL, ZNF589, CRYGB, NYX,
TMEM8B, ACTR8, VWA7, SLC24A4, IL2RA, SH3BP1, OR11A1, GEMIN7, FICD, LHX3, BCAS1, SNCG, IL1RAPL1, ARL4C, TERT, KCNJ5, IL21, CACNA1B, NGF, RBPJL, PRKCG, HCN4, PHEX, ATOH1, PCDHGA9,
RDH5, NDOR1, TPSD1, THBS3, KRTAP5-3, DEPDC5, UST, ADAM21, SYNJ2, MMP17, SPTBN4, TMLHE, E4F1, NOTCH1, CHMP6, OSBPL7, CLDN11, LOC122526780, NPPA, SLC2A4, PDZD7, GPR162, MATN4, TACR3, LINC02210-CRHR1,
TNFSF11, TEC, MUC2, LTA, CACNG2, ATXN7L1, CD9, MPIG6B, TP73, ADAM30, TRMT2A, CHST5, PHF13, DLK2, LOC124900193, PLAA, ITPKC, GNAT1, PTP4A3, CACNA1C, PLCH2, HTR1D, CAPN9, SLC5A7, CNTN5,
TUT1, STXBP5L, OPN1MW3, CPNE6, SLC22A14, EMSY, PYHIN1, CRABP2, ICAM5, WNT16, POU3F3, PCDHGA11, ZNF222, ITGA5, ADAMTS2, TBPL1, ELMO3, SERINC5, CCT8L2, CAMK1D, PCDHA10, SPIB, LFNG, PLA2G2F, CCIN,
EML2, PDE1B, OR1A2, LTK, DUSP2, PRAMEF13, DENND2D, BTG3, IL3RA, B3GALT4, SLC16A8, REG1B, PAX4, PCDHGB5, HPSE2, SRCAP, NTN1, GRPR, HOXB8, SNED1, TRIP11, FBXO31, DEFA5, TCEANC2, SLC10A1,
PPFIA2, SUPT6H, SCN8A, CAPN5, ABO, WNT6, KIF26B, MKLN1, MEF2B, PAX7, PDYN, VIPR2, BTNL3, TRPS1, TFIP11, INO80D, ZNF180, CASP2, LPXN, TDRKH, ITGB4, PRKX, CCNJL, DUSP28, TRIM10,
MAPK8, FOXD1, HCN2, CCDC71, EBF2, OVOL1, GRIN2C, SNAI2, ASIC4, SAMD4B, OR1A1, ADAM20, PLCD1, TSHZ2, SLC6A5, BCL2L10, PPIL2, MMAB, IFNA21, TBC1D17, RASA4, NPBWR2, A4GNT, DNASE1L2, GUCY2F,
TMEM156, ODR4, SLC16A2, NPHP1, PAX1, TEX28, GRIK3, PAX5, NTNG2, FRAS1, HPSE, PML, GPR68, NTRK2, OR2C1, EID1, NAB2, DAGLA, SPATA31A3, PAX3, FOXC2, GML, FSHB, SIGLEC8, MACO1,
PSG6, NRG1, INSRR, SYTL2, PRX, ADPRH, GADD45A, SLC7A4, RCBTB2, CLCN2, GPT, ZNF385D, OR10H1, DCP1A, ANKRD37, VSX1, NECTIN1, PTPN21, TCL1A, IL4, NGFR, PORCN, DDX10, BRAF, FASLG,
HOXA2, OR12D3, OPRD1, LCOR, KLHL12, CELA2B, EFNA2, GJA8, TBX4, MAGEC3, TGM5, LYN, MAGIX, PLAG1, S1PR4, PTPRN2, DOT1L, GATA1, RHOBTB2, RPS6KA2, GHRHR, RGCC, PPIL6, CDON, OR7C2,
CSRNP3, CACNA1E, OR10J1, ADM2, MAP4K2, PLA2G2E, TERF2, CRYBA4, GPR15, GPR21, VPS50, CHRNA4, ZFPL1, GNL1, CACNA1G, OR1E2, P2RX6, ODAD2, RUNDC3A, CCDC177, POMT2, NMUR1, VAMP4, TG, OR2H1,
NTRK1, PCDHB1, TNFRSF4, PMFBP1, IL17F, ADCYAP1, EYA3, SRI, AVPR1B, TAAR5, MLH3, SLC5A3, OR2F1, KLF9, CHRM4, IL5, PLEKHA6, OR1E1, NME8, TERF2IP, GABRQ, SHOX, RDH16, HOXA11, CYP2C19,
OPN1SW, CACNA1F, IFNA7, ATN1, CCRL2, ZNF592, MMP19, PRSS50, ACTL8, VIPAS39, POU2F2, CAMK2B, OPRK1, FSHR, MC2R, PIGH, ARHGEF15, GLI2, BTN1A1, CCR3, PITPNM3, ADGRD2, GMEB1, GRB7, ISG20,
BBS7, CTBP2, KCNJ10, DSCAM, SIPA1L1, CNTNAP3B, GPR161, ANO2, PCDHGA10, GDAP1L1, WRNIP1, FRMPD4, CLXN, TBX6, ZNF221, STAG3, THBD, ALOXE3, TRIM21, GPR173, LAG3, SLC66A3, RPS6KA5, BICDL1, MC3R,
CRYZL1, OR1D4, MAPK1IP1L, ZBTB22, MED25, PSG5, SPANXB1, PSME3IP1, TNFRSF13B, SPANXA1, FGF23, FBXO2, GCNT4, SERTAD3, HNF4G, NR4A1, TNR, NMBR, PRICKLE3, MAST2, TCP10L, FOXN1, FOXD2, ERCC2, IRF4,
GPR12, AVPR1A, TTLL10, NCOR2, MORN1, JHY, RHCE, IQSEC2, SSX3, SYNE2, PLEKHG5, BICRA, UBE2O, MMP27, LRRC32, KIF21B, OMG, RGSL1, TMEM223, HAO1, CXCR3, B3GALT5, TSSK1B, TAF4B, KIF24,
VRTN, TFAP2A, CUEDC1, NACAD, PLEK2, CHST8, AQP7, MCHR1, PPP5C, BMP10, ROM1, C5AR2, CSNK1E, ADAM29, DEFA6, TCL1B, KRTAP1-1, HOXD3, GJA9, IL2, IL36A, TEX13B, CHAC1, KCNG2, BDKRB1,
CASS4, KCNH4, ADAMTS6, SPINT4, CHRNB4, DCUN1D2, CLCN4, OR2B6, TUB, MMP26, ST8SIA3, BZW2, PTK2B, PCDHB11, GPR37L1, FBXW10B, RNF122, SIGLEC6, ZNF778, CARMIL1, RARA, RGL4, TREH, IL11RA, DIP2C,
ST3GAL2, PRDM9, IL9R, AFF2, AMH, AJAP1, ANKRD26, IKZF2, CAMTA2, TYW2, HIVEP2, PIBF1, MPP2, MCTP2, CD6, SRGN, MID2, CPSF4, MAPK8IP3, TMEM243, CEP41, RBMS3, DPF1, PRAMEF12, RUSC2,
LRRN3, ULK1, LARP6, GMPR, SDK2, CBFA2T3, TM6SF1, ASCL3, GJA5, KIAA1614, FMNL1, ITGAX, MCC, OXCT2, ZG16, PLAUR, SIRT2, CABP2, MYH14, FZD8, HPCA, CST8, MILR1, GABRR2, USH1C,
COL16A1, CGRRF1, MPPED1, ATXN3, DRD4, ULBP1, CEMP1, KIF5C, BMP15, UNC5C, AUTS2, RGS16, ERN1, BCL2L14, NFKBIB, FXYD7, GSTT4, SIRT4, LOC100652777, GPRC5D, PIAS1, DAPK2, TMPRSS5, GPX5, TNK2,
HTR3B, CYB561, PAOX, WNT2B, RUNX2, KCNK13, LALBA, CLCN6, RFPL3, CEACAM21, SSTR3, THUMPD2, SMURF1, CHRM2, ICOS, EPHB1, LMNA, DGKQ, EVX1, CALCR, PTCD2, OR3A1, PAPPA2, FOXB1, SEMA6B,
ARMCX2, RNF25, COL13A1, NKX2-5, CEACAM4, MMP9, GRM5, MUC13, KCNQ1, GPRIN1, LGALS13, SPATA7, SPTBN5, CNOT4, ACR, E2F2, EXOC6B, FLRT1, RPP38, CELF3, ST8SIA2, RUBCNL, IGFALS, SLC13A2, PVRIG,
NLRP2, TRAPPC6A, CRY2, GFM1, COL5A3, MAP3K10, PPP1R16B, SEL1L, FAM76A, NCR1, ZKSCAN4, CD200R1, KIF13A, DNAJC6, OPRPN, CHRNE, A4GALT, FEZF2, LOC107985101, PDE6H, TRPM6, CLEC2D, BMP7, RRAS, KCNAB3,
TNFSF8, MPV17L-BMERB1, GPR132, LDLRAD4, MROH7, ARR3, TRPM4, CEP164, COL14A1, CD3E, ADAM11, FKBP6, VIPR1, RAPGEF1, MST1R, KCNE1, PER1, OCRL, GPR17, PIAS3, CTXND1, EFCC1, NR3C1, ABCG1, NKX6-1

Decreased expression (762):
B4GAT1, DNAJA3, MRPS2, DHRS7, HSD17B11, UBE3C, RPIA, VAT1, TSEN2, SLC35F2, ANKRD10, ETFB, POLR2I, PPP2R3C, NT5DC2, ADI1, GLOD4, IARS2, GTPBP8, FASTKD5, GALE, HMGA2, CNDP2, TCTN1, DNM1L,
FGFR4, LBR, TMEM109, NUP85, SLC5A6, ISOC1, SCAND1, GAA, PKIG, TSPAN4, MRPS16, NIPSNAP1, AKR7A2, CCDC86, PGM1, PAFAH1B3, C2CD5, CHMP4B, TUBB6, ZDHHC6, DERA, HMGCS1, STMN1, CRTAP, ENTR1,
CD320, HEATR1, PCBD1, CDK1, BDH1, STAMBP, CCNA2, ACOT9, MAPK13, NELFB, PLK1, CDC25B, NCK1, UBP1, CDC20, PEG10, STK25, PSME1, PSMG1, CRYZ, POLR1A, JPT1, ADO, PCNA, TMEM147,
NNT, STUB1, DUSP6, PLEKHJ1, PHOSPHO2-KLHL23, ARID5B, DDB2, PCCB, CPVL, HDAC2, TIMM9, SLC37A4, DAG1, DSG2, PYCR1, YTHDF1, MRPL12, COG2, TRAPPC3, PPP1CA, RAB5IF, CASP7, RABEPK, HS2ST1, UQCR10,
KDM3A, LOC124907782, TBCB, MYCBP, TOP2A, POLR2E, PROS1, AGMAT, GNA11, POLE2, CCNB2, ATRAID, RAB4A, HAT1, CEBPA, FDFT1, MPHOSPH6, NACC2, RCC1L, MRPS7, G3BP2, CETN3, TTI1, SLC7A5, ABCE1,
PMPCA, INSIG2, TOR1A, CAPZB, CDK6, AMDHD2, PECR, PON2, PMS1, VKORC1, XPO1, LSM4, FUS, ITGB2, MRPL23, TIMM13, MACF1, PGAM4, NIT2, TIMCC, AK4, ARPC5L, SYNGR2, DNAJC9, PDLIM2,
SLC2A6, CASP3, TMX1, PIP4K2B, TARBP1, LYPLA1, NBPF3, FAM216A, MCAT, CDC34, MAPKAP1, GPX3, IMPA2, NGRN, MAN1B1, ENTPD6, ZNF761, PPIC, NHERF1, CTSA, RFC2, ISCU, CBX3, STAT1, SNRPF,
UNG, RNF187, EXOSC8, ATP1A4, CTSC, GSTM2, PTCD3, MEMO1, TOMM6, GPX4, SEC16A, CCT7, YARS2, NAGPA, SKIC2, ANXA4, EIF3B, PFAS, CYB5A, NIP7, FAT1, FASTKD3, RUVBL1, DBI, TIA1,
PTBP1, METTL9, GINS1, SNX17, ERBB2, CLUH, RPLP1, TSKU, TXLNA, FBXW2, RPS27L, ATIC, DNMT3B, PIPOX, POLR2F, PLK2, ERI2, PEPD, RHOBTB1, APRT, ABL1, DYNLRB1, POLR3K, ZNF146, HNRNPF,
PSME2, EDF1, PMM2, CSNK1G2, ARL5A, SSNA1, OSTM1, COX17, TMEM186, CAPNS1, PRPF4, AIMP2, UTP20, DECR1, ANXA6, CARHSP1, TTC38, LSM3, TMEM177, COX6B1, BRD3, DTYMK, CD164, LDHD, PLOD3,
SLC16A3, SRSF7, GAMT, KANSL1, MGST2, GPS1, TUFM, SPTLC1, ATP5PD, SMG8, PUM2, APMAP, PRPF19, GRPEL1, MRPL3, BIRC5, INPP5E, CALML5, PDF, HOMER3, PARN, MLEC, DNAAF5, SLC38A10, ANXA7,
ITGAE, TRIAP1, RAD23B, SRSF2, PDLIM1, HPD, CTBP1, VAPA, OAZ1, RPL23A, BABAM1, DDX46, TPM1, DDOST, LYZ, P4HB, CSTF3, AKAP8, NEDD8, PTPRA, PEBP1, ZNF593, CTSH, RALY, WDR18,
NUP210, EMP3, RXYLT1, UBA2, QPRT, COA3, SPG7, MAD2L1, MYBL2, IL32, PPM1H, PUS1, EMC6, SLC39A1, TOM1L1, BTBD2, ANAPC1, ERP29, NPLOC4, USP22, GOLGA8A, HMG20B, GSAP, RPL7A, TMED3,
TUBB4B, TLCD3A, NDUFV1, UGT2A3, LYSET, RPL41, STOM, ZNF512B, UQCR11, CDK4, NXT1, SLC35E2B, RPS29, UQCC1, RPS18, VPS4B, GDF15, RNPEP, NR1H4, SLURP1, ATP6V1G1, EIF6, KLHDC2, UGDH, RPL36,
DDX19A, MDH1, CST3, TFDP1, VDAC1, EEF1A1, HADH, DCP2, MARCHF7, CCL20, SELENOW, TTC27, ABHD17A, FKBP3, TMEM106C, FLNA, DAZAP1, TFB2M, TRIM37, CCNB1, RPS3A, MSMO1, H2AZ1, ASDURF, IFRD2,
PRUNE1, WDR1, ECHS1, FXN, TCEAL4, PARG, ELAVL1, UROS, RPL12, GNAI2, ERLIN1, CNBP, NDUFB4, THOP1, ZNF274, GLB1, KDELR2, YTHDF2, MZT2B, SDHC, RPS15A, SULT1A2, TRMT5, FASTKD1, CENPX,
WDR12, STAP2, SET, DYNLL1, SDHB, SAA4, PPP1R8, MRPL33, SLC25A16, CNOT7, ESF1, SPPL2A, TMEM134, SSR1, BCS1L, AHSG, URM1, RPS10, M6PR, PYGL, ZSCAN5A, MMP24-AS1-EDEM2, PISD, MAT2A, UNC50,
SMPDL3A, GTF2E1, GLDC, CYB5R3, DHCR24, DEK, TM7SF3, S100A4, CYP24A1, COG4, NDUFB3, CCND1, TPX2, CASQ2, SERPINF1, TRAP1, ATOX1, MRS2, POP5, MAP3K4, MTCH2, RPL38, NPR2, ERGIC2, ACTG1,
ANKRD27, ALDH7A1, ITPA, PLAC8, TMEM230, RER1, PTPN3, GEMIN6, HEATR3, RPS11, U2SURP, MKKS, IER2, BOLA2B, FAAP100, VOPP1, SNRPB, IBTK, NCOA4, RPS12, MZT2A, PLIN3, POLR2G, EFNA1, SAE1,
PPIA, ACTA2, CDK5RAP1, HSD17B10, VPS13A, SPG21, SEC23A, COCH, WDR82, PDIA5, MRPL35, VPS72, PROM1, ITGB5, SOAT1, RPL13A, TLE1, SRP54, FSTL1, FNBP1, CCT4, CNPY2, DUS1L, SAC3D1, EEF2,
IQGAP2, NAA15, PPP1CC, HMGN3, FBXO9, POLE3, SUB1, PEX10, SLC25A1, SNRPC, SLC31A1, AURKA, APOA2, PSMD3, MYDGF, CLIC4, CYBA, RDH14, PRDX4, YBX3, ELP5, RRM2, NUP54, PPT1, PPP1R26,
RPL9, CDKN1B, ECHDC2, FXYD2, ADSL, RFK, PRPSAP1, MAP2K2, TMEM33, PDCL3, TRIP13, RPN2, GATD3, TMED9, RPS4X, ASAH1, EXD2, AGBL5, HLF, EIF4EBP1, LOC107986346, COX8A, CHFR, RPL32, VDAC2,
MS4A6A, CMTR1, ZWINT, MEA1, PRNP, BSG, SLC3A1, ZNF518A, RPL30, TUBA1B, KRT18, AK2, TUBA1A, LASP1, S100A9, SAMM50, AMBP, CIRBP, NME4, ARL6IP1, PTPN12, QDPR, SLC47A1, TEAD4, CCNL2,
FAM174C, PPP6C, CIB1, JADE1, REEP1, GCH1, ALDH18A1, ITGB1BP1, ATP5ME, NDUFC1, SLC25A36, UBB, SEPHS2, CP, AKR1A1, ENDOG, EPB41L2, SF3B5, PALM2AKAP2, RPS27A, SIRAL2, CHPT1, ALG6, URB2, EI24,
RHOB, LSM5, ARF1, PCYT2, RPS17, UBE2C, SPCS1, AHCY, NPIPB5, TAF11, MAVS, ADISSP, MCUB, UBE2N, ERO1A, PIEZO1, APOH, SPRY4, RPL37, TDRD7, SRPRB, MTA1, SLC2A8, FUBP3, SACS,
CENPA, FEN1, MTG1, RPS23, ZNF559-ZNF177, DCTD, RPL27, COMMD1, SINHCAF, ECH1, NPC1, SRMS, LIMA1, NFS1, SH3D19, ZNF318, NR2F6, BCKDK, UQCRQ, ABCC10, LRRC47, CLDN1, NDUFA3, RPS16, SNRPG,
ACSL3, TRMT112, PIK3R4, CAND2, OXSM, S100A7, TMEM45A, SNRNP25, TTLL12, NOX4, KCMF1, TUBA1C, H1-10, DCK, PHB1, KLHDC3, TARBP2, CRYAB, ITGAV, FABP5, PRC1, COIL, PYROXD1, RPS15, NREP,
TPT1, GEMIN2, GRSF1, GFUS, NLRX1, TM9SF4, COLGALT1, E2F6, LAMTOR2, TYRP1, RCN1, OSBPL9, REXO4, SECISBP2, HADHA, LZTS3, LAP3, GALNT11, TRAM2, LSM6, CLCA2, NCKAP1, EEF1E1, TFRC, MSL1,
LOC128031832, METTL13, PSMA6, CORO1C, ZNF106, TMEM123, SRSF3, TMEM248, SLC35A1, SMARCD2, RNF103-CHMP3, IST1, GCSH, NDC1, IDH1, RBL1, ZNF544, EIF3CL, ENOSF1, TSPAN3, SERPINA7, SNRPB2, MRPS35, HACD1, RHOA,
RPS2, ZFP30, CDKN2B, DCN, GGCT, ORM2, PPIF, CD99, RELN, NUDCD3, MMADHC, TOR1AIP1, ACOD1, PLN, CLPP, NSMF, UTP18, PLA1A, LOC112694756, RPS27, FGG, TFB1M, NQO2, QSOX1, MARCKSL1,
ANP32B, PTPRM, FTL, OLA1, LPGAT1, MMD, SYNM, ANAPC5, APEH, CLTC, TIMELESS, ICMT
